Gene list: Mitoxantrone (dihydrochloride)_A-172
Species: Homo sapiens
Database: Harmonizome dataset Tahoe Therapeutics Tahoe 100M Perturbation Atlas
Description: Mitoxantrone (dihydrochloride) perturbation in A-172 cell line (Tahoe Therapeutics)
Set type: drug perturbation
Association: gene-drug perturbation associations by differential expression of gene following drug perturbation
Measurement: gene expression by RNA-seq

Increased expression (100):
VIM DCBLD2 SPARC HSP90AB1 MAP1B AKAP12 HSP90B1 TPM4 CD44 CENPF TPM3 TRIO HSP90AA1 DST MYH9 CRIM1 PALM2AKAP2 LAMC1 CALR HDAC9 TOP2A GLIS3 RHOBTB3 CALM2 CANX
PKM ARL6IP1 MSN ITGB1 TMSB4X CDK6 PDIA3 PPFIBP1 KLF7 DOCK5 ENO1 WWTR1 ANXA2 PTPN14 ASPH POTEF NPM1 CDH2 COL3A1 SRRM2 LAMB1 ERBIN PTMA IGF2BP3 ASPM
RTN4 DSPP S100A10 MBNL1 COPA SPTBN1 TRIP12 SPTAN1 EZR PBX3 ADAM9 SET GLS2 ELL2 SLIT2 JMJD1C PDLIM5 ACTR2 YBX1 ITPRID2 ASH1L CLTC SPDL1 CTNNA1 TXNRD1
TANC2 DNAJC5 PCDH10 DCLK2 TLN1 YWHAZ RAI14 EEF2 VEGFC ANXA5 ANO6 MYADM VMP1 LMO7 ERRFI1 BBS9 EIF2AK2 NR3C1 GOLGA4 P4HA1 FAT1 SON CKAP5 PDIA6 HNRNPA2B1

Decreased expression (100):
SERPINE1, TMSB10, HSPA5, NDRG1, ADAMTS6, LOX, ABI3BP, THBS2, AHNAK, IGFBP3, HLA-B, MDM2, COL5A1, PLAT, ZC3HAV1, MT2A, HLA-C, KCNMA1, FN1, FBN1, SAMD9, SOD2, MT1X, P4HA2, SERPINE2,
ZBTB20, PDE4D, RIGI, RNF213, SDK1, IFIT2, CSTB, LMNA, TPT1, SERPINB6, IFI16, IFIT3, SEMA5A, FRMD4A, COL8A1, COL1A2, RBMS3, MRPS6, AUTS2, ITGA5, SLC5A3, SLC25A37, PRELID2, PRSS23, KCNQ5,
SLCO1B3-SLCO1B7, ZFP36L1, FNDC3A, RSAD2, SLC39A14, OASL, DDX60, S100A6, PSD3, DENND1A, MARCKS, IFIH1, OGA, MX2, S100A4, COL7A1, SLC39A11, WARS1, KDM4B, LY6E, XPC, LDHA, SLC8A1, AEBP2, DHRSX,
TRIM22, DTNA, CAV1, GANAB, GNAS, AFF3, ISG15, COL6A2, HOXD10, CCND1, TAGLN2, RABGEF1, NT5C2, CACNA2D3, COL1A1, ARL4C, ANKUB1, KDM3A, CELSR1, ANKRD12, TMEM158, GNB1, TCF25, H3-3B, TMEM263
